# CPC005 A375 6H-digitoxigenin-10.0

Organism: Homo sapiens
Source: Enrichr library LINCS L1000 Chem Pert
Set type: genes differentially expressed after treatment with a drug or compound
Resource: https://clue.io/

Up-regulated or higher (158):
AASS, ADAMTS7, AK2, AKR1A1, ALDH7A1, AMDHD2, AMPH, ANGPT2, AP2S1, APOO, ARHGAP28, ARHGAP33, ARHGAP35, ASRGL1, ATOSB, ATP11A, ATP2B1, ATP2C1, ATXN2L, AURKA, BAHCC1, BAP1, BATF, BCLAF1, BHLHE40,
BIN1, BTF3P11, C11orf71, C1QA, C1QB, C5, CACNG4, CACNG5, CALHM2, CALU, CAPN10, CARMIL1, CCDC59, CCDC81, CCL2, CCL25, CCND2, CCR9, CD44, CDC40, CDK17, CHD8, CLN8, CTSS, CUL9,
CYTH1, DDR2, DDX28, DSG2, DTNB, DYNC1LI2, ECH1, ELAC2, EN1, ENTREP3, EPS8L1, FAM234B, FBXO7, FRY, GABRA3, GPC1, GPR107, GPR137, GRIK1, GTSE1, GULP1, H4C4, HEMK1, HNF4G, HNRNPA3,
HOXA1, HSD17B11, ICOS, IER3IP1, IKBKB, IL13RA1, ITCH, ITGA2B, ITGA4, ITGA5, ITGA6, JPT2, JUN, KCNF1, KIF5C, KLHL26, L1CAM, LAMA2, LAP3, LDAH, LOX, MSX1, MTMR1, NABP1, NEU2,
NFIB, NOS3, NOTCH1, NPAT, NPEPL1, NPM1, NPM3, NPTN, NPTX1, NQO2, NR0B1, NR0B2, NUP85, NUSAP1, ODAD2, OTUB1, PAGR1, PAIP1, PATJ, PHKB, PLCE1, PPIL2, PPP1CA, PPP1R14B, PPP2R5B,
PRCP, PRDX1, PRKAG2, PROM1, PRX, RAC2, RAD50, REEP4, REG1CP, RNF19B, RPA1, RREB1, SERPINB13, SMNDC1, SPEN, ST6GAL1, STUM, SYK, TAF1D, TAFAZZIN, TBC1D1, TGFB2, TMEM106C, TNFRSF25, UBE2C,
UBQLN2, UCP3, UGCG, UTP14A, WASHC3, XK, ZNF33B, ZNF512B

Down-regulated or lower (102):
- SUGCT (succinyl-CoA:glutarate-CoA transferase)
- FZD9 (frizzled class receptor 9)
- ANKRD2 (ankyrin repeat domain 2)
- NPEPL1 (aminopeptidase like 1)
- ABCG1 (ATP binding cassette subfamily G member 1)
- GFI1 (growth factor independent 1 transcriptional repressor)
- ABHD6 (abhydrolase domain containing 6, acylglycerol lipase)
- DTNB (dystrobrevin beta)
- ABL1 (ABL proto-oncogene 1, non-receptor tyrosine kinase)
- RPAP1 (RNA polymerase II associated protein 1)
- BAHD1 (bromo adjacent homology domain containing 1)
- ART3 (ADP-ribosyltransferase 3 (inactive))
- TMEM109 (transmembrane protein 109)
- CDC6 (cell division cycle 6)
- CASP3 (caspase 3)
- ARHGAP25 (Rho GTPase activating protein 25)
- DALRD3 (DALR anticodon binding domain containing 3)
- RETREG2 (reticulophagy regulator family member 2)
- METTL4 (methyltransferase 4, N6-adenosine)
- B4GALT1 (beta-1,4-galactosyltransferase 1)
- ABCA2 (ATP binding cassette subfamily A member 2)
- IL1B (interleukin 1 beta)
- PCM1 (pericentriolar material 1)
- BAG5 (BAG cochaperone 5)
- ADAM20 (ADAM metallopeptidase domain 20)
- ANKRD12 (ankyrin repeat domain 12)
- ADCY2 (adenylate cyclase 2)
- HROB (homologous recombination factor with OB-fold)
- EML3 (EMAP like 3)
- DMAC2L (distal membrane arm assembly component 2 like)
- CENPC (centromere protein C)
- ANO10 (anoctamin 10)
- RASA1 (RAS p21 protein activator 1)
- PCNX4 (pecanex 4)
- TMEM258 (transmembrane protein 258)
- PRR5 (proline rich 5)
- BHLHE40 (basic helix-loop-helix family member e40)
- SNHG20 (small nucleolar RNA host gene 20)
- FAM53B (family with sequence similarity 53 member B)
- GSDMD (gasdermin D)
- DAXX (death domain associated protein)
- PCDH1 (protocadherin 1)
- NMT1 (N-myristoyltransferase 1)
- EP300 (EP300 lysine acetyltransferase)
- MELK (maternal embryonic leucine zipper kinase)
- CLN3 (CLN3 lysosomal/endosomal transmembrane protein, battenin)
- ATP5MG (ATP synthase membrane subunit g)
- IPO9 (importin 9)
- IL6 (interleukin 6)
- BRD4 (bromodomain containing 4)
- ARTN (artemin)
- HBQ1 (hemoglobin subunit theta 1)
- BEX4 (brain expressed X-linked 4)
- DAPK3 (death associated protein kinase 3)
- CD81 (CD81 molecule)
- BFAR (bifunctional apoptosis regulator)
- DCAF7 (DDB1 and CUL4 associated factor 7)
- BNC2 (basonuclin zinc finger protein 2)
- GARNL3 (GTPase activating Rap/RanGAP domain like 3)
- EGFR (epidermal growth factor receptor)
- FAM163A (family with sequence similarity 163 member A)
- BLVRA (biliverdin reductase A)
- PHGDH (phosphoglycerate dehydrogenase)
- HFE (homeostatic iron regulator)
- ARL3 (ARF like GTPase 3)
- BIRC3 (baculoviral IAP repeat containing 3)
- ACOT7 (acyl-CoA thioesterase 7)
- DYNC2LI1 (dynein cytoplasmic 2 light intermediate chain 1)
- GALR3 (galanin receptor 3)
- ADCY9 (adenylate cyclase 9)
- CD24 (CD24 molecule)
- ACOX1 (acyl-CoA oxidase 1)
- RPN1 (ribophorin I)
- DLK2 (delta like non-canonical Notch ligand 2)
- LYRM1 (LYR motif containing 1)
- FCAR (Fc alpha receptor)
- TRIB3 (tribbles pseudokinase 3)
- AKR1C1 (aldo-keto reductase family 1 member C1)
- CEP97 (centrosomal protein 97)
- BMP7 (bone morphogenetic protein 7)
- TAT (tyrosine aminotransferase)
- ATXN7L1 (ataxin 7 like 1)
- CDC45 (cell division cycle 45)
- CCNL2 (cyclin L2)
- CLASP2 (cytoplasmic linker associated protein 2)
- CREBZF (CREB/ATF bZIP transcription factor)
- CASKIN2 (CASK interacting protein 2)
- ADO (2-aminoethanethiol dioxygenase)
- ADGRB1 (adhesion G protein-coupled receptor B1)
- COL18A1 (collagen type XVIII alpha 1 chain)
- AMACR (alpha-methylacyl-CoA racemase)
- CANT1 (calcium activated nucleotidase 1)
- NRAS (NRAS proto-oncogene, GTPase)
- FN1 (fibronectin 1)
- AMBN (ameloblastin)
- CEACAM6 (CEA cell adhesion molecule 6)
- ALX4 (ALX homeobox 4)
- CEP135 (centrosomal protein 135)
- CEACAM5 (CEA cell adhesion molecule 5)
- TES (testin LIM domain protein)
- PIK3R4 (phosphoinositide-3-kinase regulatory subunit 4)
- HSPH1 (heat shock protein family H (Hsp110) member 1)
